PRSS3
Homo sapiens, Harmonizome dataset LINCS L1000 CMAP CRISPR Knockout Consensus Signatures

protease, serine, 3. This gene encodes a trypsinogen, which is a member of the trypsin family of serine proteases. This enzyme is expressed in the brain and pancreas and is resistant to common trypsin inhibitors. It is active on peptide linkages involving the carboxyl group of lysine or arginine. This gene is localized to the locus of T cell receptor beta variable orphans on chromosome 9. Four transcript variants encoding different isoforms have been described for this gene. [provided by RefSeq, Oct 2010] (NCBI Entrez Gene Database, 5646)

Link: https://ncbi.nlm.nih.gov/gene/5646
Set type: gene perturbation
Association: gene-gene associations by differential expression of gene A following perturbation of gene B
Measurement: gene expression by L1000 assay

Increased expression (250):
HSPA1A, TXNDC9, CFB, ISG20, CCN2, TRIM22, TM4SF1, IFIT1, CFI, PAK1, RARRES2, AGT, CFH, UCHL1, ASPN, SLC26A2, ADD3, KRT15, VCAN, SORBS2, IFITM1, COL11A1, MX1, SCGB2A1, SFRP4,
FBLN5, HAT1, CXCL14, CXCL12, ARID4A, ALDH1A1, NNMT, DCN, FOLR1, VTCN1, MT1E, AZGP1, ARMCX2, INHBA, MT1HL1, PCOLCE, MT1F, MT1H, PLA1A, IL1R1, DIPK1A, COMP, UGT2B28, ISG15, UNC45A,
CHI3L1, AEBP1, KRT5, ESR1, COL16A1, MRPS30, EHD3, SYBU, LEPR, TNNC1, AKR1C3, EFEMP1, IFI16, LEF1, FBLN1, C3, IFITM2, CPB1, UGP2, CRABP1, CLU, YIPF5, MT1X, GRAMD2B, S100A8,
LRRC15, EHHADH, FNDC3A, UBE2J1, PHYH, EIF5B, CEL, MFAP2, LXN, CNDP2, TAGLN, NMRK1, LY75, NCK1, PPBP, CEP170, IL7R, SYT17, KDELR3, BICC1, KRT14, ID4, PODXL, GLUL, IRF7,
AOX1, RAB29, PIGB, ZMIZ1, TFPI2, FARP1, SWAP70, AKR1C2, POU2AF1, MFGE8, SIRT3, C14orf132, SGK1, IFI44L, TNNT1, IFI44, STK38, CEACAM1, MSH2, CLNS1A, TSPYL5, SOX17, LOX, NT5C2, EPS8L2,
CRYAB, SLC25A13, SLC30A1, IL6, TCF12, MECOM, LUM, ZCCHC24, SLC2A10, IFITM3, TUBA4A, LTBP2, USP6NL, MGLL, STC1, CYP4B1, ITGBL1, GAS6, PIP4K2C, ABCB1, FGFR1, KAZN, SLC1A1, IQCK, FKBP11,
AKAP12, HTR2B, SPON1, ESYT1, FKBP5, CH25H, HECA, SEMA5A, TXLNA, SDC1, SP100, MNAT1, MT1M, FZD10, RGCC, PEG10, SERPING1, ATP10A, SLPI, MLLT11, ARHGEF4, SPINK1, SFRP1, GRIA2, MT1G,
THBS2, TSFM, RIPOR2, CNOT4, TIPARP, WEE1, PXDN, CD59, KLHDC10, TRPS1, NPY1R, SSB, RGS13, C4BPA, LIPT1, EFCAB14, TAF10, EPCAM, GCA, ADH1B, NFATC3, PDGFRA, VPREB3, AAMDC, TMCC1,
RHOBTB1, SUOX, HTATIP2, BGN, ARMCX5, ZNF281, WFDC2, ZNF185, RABIF, STAP2, TIMP3, SAA4, MAPK1IP1L, PHF11, PDGFRL, COQ8A, GNG11, SLC35E3, ID1, STARD7, RGS5, OS9, CYP1B1, TBX3, TNFRSF25,
CLC, DYNC1I2, FBXO21, EMP2, ARMCX3, P4HA2, COL14A1, CRELD2, CSRP1, LEFTY1, HIBCH, CAVIN3, TCL1A, NAT1, CD36, GAB2, ELN, LIMCH1, TALDO1, NYNRIN, PROM1, POLR2D, SEL1L3, RRAGC, EVA1B

Decreased expression (249):
FCGBP, AKR7A2, ATP11B, GRB7, DAPK1, SMC1A, H2AX, ADORA2B, RELB, GPM6A, PLBD1, ALDH1A2, YBX3, SLC25A6, TMEM158, RNASE6, CD99, AGR2, CPVL, WSB1, CA12, BCL3, CSRP3, CALML5, CANT1,
GSDME, NEAT1, FLNB, CSTA, ZNF589, NVL, AIF1, H1-2, SINHCAF, TMEM106C, TYMS, NUDT11, ENC1, SYNGR2, ADH5, INAVA, ITGB4, MYRF, SRC, RHOH, PFKL, CASP10, S100A10, TNFAIP2, MFHAS1,
LGALS2, COMT, CHD1L, CCNF, SMAD3, TNIK, BCHE, COCH, SLC6A8, CD14, ANXA4, ARNT2, TM4SF20, STOM, CLCA1, TNC, RNASE1, REEP5, ENO2, CD209, TSPAN15, COL6A2, ITGA3, REG1B, PRDX4,
NDP, ALOX15B, GRWD1, PSIP1, FXYD2, MUC5B, RPIA, FN1, TMEM135, TIMM9, PKM, TNFRSF10B, SLC7A7, ITGB2, RNF167, RPS6KA1, EPS8, TBC1D31, HACD1, EMP3, ITPR1, CXCL10, SLC12A2, PPP3CA, LAT2,
CAV1, RPS4Y1, HMG20B, MYCN, DEFA5, PLEK, DEGS1, COLEC12, RAD23A, SOX9, NKX3-1, IRF1, ITGAM, MCUB, HIC2, RIOX2, TRAF4, APMAP, SLC37A4, S100P, ABCG2, ODC1, INSM1, ST18, BSG,
FAR2, LCP1, ARHGAP6, CLGN, SNRPB, NPIPB3, BLVRB, KRT7, TGFBI, GPR88, P4HB, GRAMD4, BLTP2, CDC42, L1CAM, TSPAN8, BACE2, S100A7, PYGB, SDC2, TMEM164, PCNA, TYROBP, AKR7A3, CEP15,
MEST, RAB38, ARHGDIB, RRAS2, SLC16A1, PI3, HPCAL1, TCEA1, FGL2, CALU, SLC1A5, DDX11, REG3A, CNPY3, ARRB2, DEFA6, FCGR2A, ALDH3A2, IFT46, ANGPT1, PRKCB, KCNMB1, HOPX, EZH2, CCNB1IP1,
MKNK1, HSPA4L, SLC10A2, ICAM4, DERA, DPYD, H2AC25, TNFRSF12A, CAMK2N1, HMBS, GANAB, CCDC92, EFHD2, CDC42EP1, COX11, NEIL3, ABHD17A, PDE4D, IQGAP2, MMD, ARPP19, MACROH2A1, RRP7A, GALNT7, EDF1,
APLP2, GALNT12, PLVAP, HOXC6, PLXNB2, BCL2L1, MS4A6A, SH2D3A, PMP22, CCR1, DPM3, NPR3, MLPH, TIMM17B, OGDH, DCT, PIN1, PIEZO1, TNFSF9, DNAJB6, HNRNPL, PRMT1, HUWE1, CSF1, NHS,
GLB1L2, SI, BZW2, REG1A, TOMM40, GUK1, SH3GLB2, RPS25, KRT81, SLC5A6, S100A14, SERPINB4, PHGDH, RNF130, GINS1, SPEN, DDX42, TLK2, TMEM38B, IL10RA, SHOX2, HSD17B11, CELF2, PUDP
